Organism: Homo sapiens
Source: Harmonizome dataset LINCS L1000 CMAP Chemical Perturbation Consensus Signatures
Set type: small molecule perturbation
Association: gene-small molecule associations by differential expression of gene following small molecule perturbation
Measurement: gene expression by L1000 assay

Increased expression (217):
NKX3-1, RPL37A, PPIA, DPYSL3, KLK11, SV2C, RPL23A, BRDT, TMPRSS2, SOX5, ASAP2, ZNF304, LYPD1, CT62, FBXO22, SMAD6, PPIE, EPHX1, ZNF606, ASCC2, MTERF3, STK3, PTDSS1, CLPB, BST2,
DOCK4, LDHAL6B, MAP3K4, VPS41, PSEN2, PSME4, GBP2, ANPEP, MCCC1, RPS6KC1, DVL3, KLC1, SCARB1, HCP5, TATDN2, CCN5, WRN, RASAL2, ATMIN, SRR, TP53BP1, AREL1, SKIC2, KLRF1, CYB5R1,
MTOR, PTGES, C2orf42, LCN1, CTSF, FNDC8, DDX4, MTMR3, SLC48A1, DNALI1, ASCC3, ZNF266, FBXO7, INTS8, ADO, ZNF813, TEX261, PRAF2, CD19, IFI35, TNP1, IL10, FGF18, TBC1D8, SGPL1,
HGFAC, SEMA3C, NOX5, MAST4, BTN3A3, MIOS, DDX52, GALNT10, PARP1, BICD1, PANK2, ADAMTSL2, TAP1, KLK2, ACSBG2, RPS18, PTP4A2, GNAT1, ADGRG2, C5orf22, YJU2B, ABCF3, KDM4D, POU3F4, WDR41,
ACTR1A, GNPTAB, KCNMA1, FBLN1, ETAA1, S1PR2, MAP4K5, PTPRA, ANTXR1, KLK3, FRAT1, SELENBP1, COL16A1, VGLL3, USP4, MDC1, PIWIL2, SLC1A5, CCDC70, FOXO1, FECH, DDX11, BMP8B, NEDD9, UBASH3A,
RLN1, TECPR2, CELA2B, GID4, BLVRA, CFTR, PAEP, EPHA3, BTD, PLXNA1, RDH11, LANCL2, DNASE1, HOXB13, ATP9A, BTN3A2, ATP11B, AGO1, ARIH1, UPK1B, PLEKHF1, VKORC1, GCDH, AVP, AQP6,
ELF4, COLGALT1, DKKL1, ERMP1, NUP93, PAPOLG, RPS6KB2, CLOCK, LRP4, SMARCA4, SAR1A, NUDCD3, ZMPSTE24, AAGAB, TMEM97, JTB, CD1D, STK38, POLR2B, LUZP1, ZNF587, GMPR, CENPB, PLA2G12A, EFEMP1,
HMCES, ENDOG, GFOD1, BRAP, OR7E14P, HOXC13, PSORS1C1, PTPN14, KCNC2, SIDT2, BCL7B, ZNF83, PSMB9, NTRK1, ZNF358, TSSK1B, MATN4, KCNK15, ADRB1, CHST12, DECR1, TNFRSF9, GPRC5C, TSPAN8, HOXD3,
CCDC106, CHKA, BCAT2, SLC35F5, CFH, ATP6V1B1, PRKACA, GGPS1, ANKEF1, ARL4A, ONECUT2, REPS2, TNFRSF13B, CTNS, IL4, CCDC88C, ITGB8

Decreased expression (293):
GABRA1, IFNA4, ZNF507, GDF9, STARD13, IFNA10, KRTAP5-8, IFNA17, MSRA, MPO, HRK, MAS1, LRRC37A4P, IFNA7, TAAR2, ARHGEF38, IFNA21, CBLN1, IFNA14, ACVR2B-AS1, UGT2B28, LAIR1, CD5, TTC22, BBOX1,
GABRD, SNRPF, USH1C, LRP2, SLC12A3, ADAMTS12, HAO2, SLC5A5, OLA1, NEUROD6, KBTBD11, DIPK2B, LAD1, ATG10, SPTB, DRC4, SCD5, GFRA4, FOXN2, DGKG, ZC4H2, RNF185, ZC3H7B, CCDC177, RSL1D1,
CAMK2A, KMO, ATP5PO, HSPE1, MEFV, RPS17, AAK1, ADAM20, ODAD2, FAM76A, GABRB1, EIF3M, ARMCX1, NPHS2, DPY19L2P2, BAHCC1, RPL38, MC5R, TDRD12, NDUFB3, IFIT2, MYO16, MAIP1, RHOH, JAKMIP2,
CCNP, ADGRA3, DNAJA4, TEX10, LINC00339, TREM2, EYA3, SLC17A7, SLC8A2, OR12D3, MPHOSPH6, MYO15B, ATP8B4, RPS25, GPSM3, DPP6, NPM1, VIPR2, PTPRO, BHMT, YWHAH, PRTN3, RHPN1-AS1, LIMD1, SLC30A3,
DHRS9, ZNF816, GRM6, SLC2A3, NME1, CETN1, OR52A1, NEU3, PDPR, PYCARD, CTSG, DCK, SSB, PDCD1LG2, SERHL2, ZC3H15, MSTN, CACNB4, PSMA7, KCNMB1, ZNF85, BSN, CD164, ITPR1, TESC,
DENND2D, OPHN1, DIRAS2, AGTR2, A2M, TAS2R13, TXN, MAPK10, CNR2, OTUB1, KIF25, BFAR, CA7, KCNA3, PCLAF, MIR124-1HG, TSHR, MPL, RPL26, P2RY4, DHDDS, ENTPD1, PHYHIP, FLI1, OMG,
TOMM22, OR7A5, KRT20, RSL24D1, SLC17A3, MYL9, GPA33, RPS8, GAL, MYO15A, TSPAN32, GPR52, CRB1, OR5I1, SLC22A2, GH2, HHEX, PRR34, CES3, MDM4, GNAO1, GRM1, SLC10A2, SV2B, ATP5MG,
WHR1, CD37, ZFY, GPHN, MIR9-1HG, CFAP74, STMN2, ZNF335, HHLA1, RNF128, CACNB2, ATP5PD, FKBP15, DNAJA2, MELK, CACNG3, SH3GL2, AK5, ART1, CA1, RSRC2, CNNM1, IMPG2, KIF5A, CYLC1,
PTAFR, APOBEC1, INA, EIF3H, SPP1, ELF1, CYSLTR2, SLIRP, VDAC1, SUB1, CDX1, SLC22A6, FAR2, ZNF195, DHFR, TGIF1, NDUFC1, FRY, ATP1B2, MNDA, SYPL1, CRH, RAB5C, ADAMTS6, IPPK,
OR2C1, ATP5MC3, AKR1A1, ZNF207, CLDN17, RASL10A, PPFIA2, FCAR, SPINK4, CTSS, MOGAT2, GRIN2C, SAMSN1, CEP41, ZNF93, ARHGEF16, ADGRL3, ZNF253, PSMD14, DCSTAMP, LCP2, GRIA2, AHCY, CTSE, DARS1,
NPAP1, DPH5, KCNJ16, IRAK3, ZNF835, H2BC3, GAD2, NCKAP1L, HRH3, AKR1B10, CADM3, RNF39, PCDHGB6, ANKRD34C, SDS, RRH, HMGB1, BTBD8, PLEKHJ1, ATP5F1C, KIF1A, DCHS2, DUSP1, IL9R, MGAT4A,
PPP4R3A, JAK3, ATP2A3, CPEB1, ARPC1A, ZNF529, RIC3, SYT2, SLBP, EDA2R, PLCH1, SIGLEC5, MOB4, SIRT6, ZNF280A, F2RL2, CALB2, ARHGAP24

Gene set: BRD-K17675924
